Set: GSE202434,GSE202438 3 V 5 TALAZOPARIB HUMAN
Species: Homo sapiens
Database: Enrichr library RummaGEO DrugPerturbations 2025
Study: GSE202434, GSE202438
Set type: genes differentially expressed after treatment with a drug or compound
Resource: https://rummageo.com/

Up-regulated or higher (1391):
NCALD, EDC4, TUSC3, ADGRB1, ZNF697, FOSL2, C1S, CGREF1, ANGEL1, PABPC4, ABHD17C, SPEF2, TOMM34, HTR7, RAI14, KDM6B, RBM28, KIFC3, OR2T8, DUSP2, TNNC1, POMK, EGLN3, ZNF619, HOXA3,
PALM2AKAP2, PPP1R26, MGRN1, CILK1, AMIGO2, BMP7, HIPK1, AMMECR1, TTF2, FBXL13, ZNF469, BTN3A3, ACACA, FUS, TTLL12, DNAJC22, SUFU, TGM2, GFPT2, POLR2A, KANSL1, EDEM1, MGST1, FLNC, COPS3,
ADCY8, DCBLD2, DBT, ZMYM3, EMC1, DNAAF11, UHRF1, SNAP25, SLC1A7, SELENOI, PNPLA3, SINHCAF, CCNB1IP1, ARHGEF7, SEMA4D, NBEA, CREB5, MAVS, GTF3C1, NLRC5, AIF1L, RTL6, HCN1, RAPGEFL1, RIN3,
SERPINA3, GPCPD1, GTF3C4, RREB1, RNF24, IGSF9B, HOOK2, DNMBP, RBMS3, FTSJ3, ANKLE1, ZNF343, HELZ, TASOR, ZNF703, ADCY7, GPC6, LRPPRC, IRS1, ALDH6A1, IGF2, ELOVL6, KAZN, LSM14B, PRUNE2,
KCTD15, MTHFD1, SLC1A5, SFPQ, TMEM131, NOTCH2, RERG, NOB1, GNAL, RAVER1, LRRC8E, CCDC97, FAR2, SPNS1, RNF149, FBRSL1, PODXL, SCAF4, TTC3, PSD3, ZMIZ1, CA12, TNRC6C, KIAA0586, SEL1L3,
SNRK, SIX3, CDKN2B, ZBED4, MILR1, IRGQ, GPATCH8, SSTR1, INCENP, S1PR3, COQ4, PFKM, OTUD4, MYPOP, POLR3D, AJM1, XYLB, SHANK3, SUPT16H, ADRA1D, SLMAP, CNTNAP3B, MOGAT3, SPTLC2, GNG4,
HLA-DRB1, CALD1, CMIP, COL13A1, ARHGAP42, SLC6A4, GLS2, AHR, PLAAT3, RHOBTB2, AGPAT5, ADAMTS6, RAB36, IL7R, CRISP2, SRC, SAV1, GPD1L, RRP9, NSUN4, FOXP1, PRKCD, ETV1, DAB2, CARMIL1,
EIF1AX, MIMS2, FBXO46, INTS9, FLVCR1, GRIA1, XRCC1, BACE2, C19orf44, PDLIM5, IFT172, TLN1, SMYD3, ZFP36L1, CLASRP, TIMP2, CBFB, CARM1, VASH1, PAN3, EXT1, ZC3H12C, NOP14, PAQR5, FOCAD,
CTPS2, TCF7L2, ASIC1, MAPK1IP1L, HOMER2, LAMB3, FBXL16, BRD4, GPT2, COL4A6, FBXO41, ZNF395, FMNL3, CCDC68, TFAP4, SORD, LYPD6, PHKB, FOXC1, ANKRD18B, SRGN, MLLT6, DMBT1, GART, SLX4IP,
CHD8, GOT2, ANXA3, KATNB1, PNN, SMARCD2, SETD1B, ZCCHC14, MPRIP, SMARCA2, OXCT1, DUSP7, STK33, LRATD2, CHERP, RPL22L1, CLCN2, KDM2B, SCRIB, B4GALT5, ARL14EPL, PYDC1, PLEK2, PLEKHA4, SULF2,
LONP2, CLCN4, PARP10, MXRA5, SLC35E4, DAPK1, AK4, SLC7A11, RMND5A, EEIG2, PTPRR, BRCA1, TARS2, SMIM44, CDCA7L, UST, CLDN11, MYCBP2, NRIP1, ZSWIM9, LTBR, SLC31A1, DNAAF2, CCDC69, RBL1,
ARFGEF2, PHF2, DCAF1, PLD6, ADAP1, SRCAP, AASS, BCAT1, ACTR3B, PTX3, DPYD, ACSL5, SERPINF1, CNN3, NAA80, SCN10A, CARMIL2, FANCD2, CCDC80, FLT3LG, NOTCH3, LAPTM4B, TXNIP, GYS1, GJA1,
RASSF3, ZFP36L2, ARHGAP35, ACIN1, NUBPL, SPANXB1, PCNX1, MTMR4, PRRC2B, PCMTD2, NUP205, TIMM44, DGLUCY, PTPRK, DHX9, CYBRD1, BPTF, FBXL20, TRIB1, DNAJC12, CASP10, ORC6, AP1G1, MSI2, NOMO1,
NUMBL, MKRN2, HDAC4, LSM11, ASS1, TNFRSF10A, NFIX, KDM4C, IARS1, PPIF, ANKRD13B, PWP2, CAMTA2, RFLNA, TRIM14, KMT2B, DIPK1A, PPARGC1A, ADGRL1, DDX27, ZBTB47, BAG4, CPE, NXPH4, DHX38,
ATXN7, PCK1, SEC16A, AMOTL1, PRNP, IGFBP4, ADNP, AATF, TNFSF10, VCAM1, SLC6A6, HTRA3, MEIS2, PLXDC2, BRIP1, BAZ1A, PLAT, MSX1, CRISP3, ADCY1, GAK, POLR1A, SHROOM3, USP32, KCTD3,
TANC1, ZNF512B, GRID2, SCAP, REXO4, CLASP1, STXBP2, SLC26A4, FXN, CLMP, PDGFC, LOC102724023, CNIH3, TRRAP, ZNF618, ALDH2, CCDC102B, TMTC1, ZFP64, CNOT1, EEF2K, MAP4, TIMM9, TMEM231, HPDL,
ALKBH1, RNF123, IGFBP3, NOL4L, WRN, PATZ1, SLC43A3, GTPBP1, MTURN, RBBP7, SLC38A7, EVPL, POLA1, SYTL5, GPC1, EHD3, ARIH2, MED14, OSBPL5, GFOD2, EIF2S3, INVS, PMP22, SERPINE2, PTPRE,
GNG11, NAT10, HNRNPM, SPEG, WDR35, MAP2K7, TGFB1, NFIA, HNRNPU, MEGF8, GPHN, PRKAR2B, ODF2, ZMYND8, PTPRG, MNT, CCAR2, C3, NR4A2, NOX3, KIAA1217, SYMPK, CORIN, MEX3A, CHML,
CABIN1, CDC42BPB, SON, ATP10D, HIF1A, TEK, MACIR, NAA30, ATRIP, SLC9A1, UBAP2L, ZNF711, HLA-DRB5, HEG1, ZCCHC4, CLASP2, CDK12, TUBGCP4, GEMIN5, PRPS2, POLR3E, RAPGEF5, EVC2, ARPIN-AP3S2, SNRNP200,
MCM3AP, PUM1, KRI1, MAST3, FKBP4, TTLL11, TASP1, STX16, HAUS5, RASGRP3, CCDC33, TENT5A, THRA, ENTR1, CD274, PTGFRN, PFAS, ZNF503, DYRK2, STK35, LGALS12, FAXDC2, CPA1, ATXN2L, DYRK1A,
NECTIN1, INPP4A, CYTIP, SPOCK1, PYROXD2, NUP210, PORCN, MDFIC, CNTNAP3, PER1, PKP2, DHRS13, ADGRV1, PDPR, PTPRU, ZNF609, PLAUR, RALGAPA2, ADGRA3, CTHRC1, ABL2, MORC4, LZTS3, TLR4, BBX,
ZNF121, KIF18B, CCDC88C, SLC19A1, SLC25A25, SCG2, RNF168, MAPT, MINK1, FZD5, PLCB4, ECPAS, DIO2, PDE7B, CSNK1E, TMEM200A, ZFPM1, SPTAN1, MCL1, BOD1L1, ALDH18A1, RRP1B, PRKX, EEF2, CLUH,
TRIM56, PLCXD2, BTN3A2, DUSP5, RPTOR, EGR2, GK, HS6ST1, NOLC1, PURB, RGS4, TOP2B, RPE65, CERS1, WSCD1, HR, POM121, OSGEP, GBP1, MLLT3, FAM167A, LOC102724428, ADAR, PLTP, MIA3,
RASL10B, MARCKS, POGLUT2, CES2, WARS2, SLC27A2, TCAF2, SAFB, FERMT1, PLOD3, LETM1, DHODH, USP7, PACS1, SPRY4, ANKS1A, SLC37A2, PRR5L, RAPH1, AARS1, NUP188, AGO1, EMP1, TIGD1, ATP9A,
NCAPD2, CHI3L1, PDE4DIP, KLF5, LONP1, YTHDF1, DCAF7, SMC1A, DHX33, PYGL, INAFM1, HYAL3, NDST3, RSBN1, UCN2, TENT4A, PVR, GINS3, MPP3, FTO, NADK2, NUMA1, FOLR2, ST6GAL1, ARL10,
CP, IQSEC1, WWP2, TSNARE1, TMEM91, SETD5, PPP4R3A, MTSS2, TANGO6, ZHX2, SLC1A3, PARP1, RINL, PGM2, ATP2A2, LIMCH1, LYPD6B, NBEAL2, TTC7B, CHD6, TLE1, SLC23A1, ZNRF3, RALGPS2, PDE4D,
EXD2, TRIP6, ILF3, GPR132, HAS2, MED25, USP42, WDR48, RPRD2, TWNK, CREB3L2, ST3GAL5, TGFA, DOC2A, TENT4B, ADAMTSL4, ERLIN2, SCAF1, TSC2, PRKCSH, KIF5C, GCH1, CREBBP, FMN1, FOXO6,
ABCA1, SHCBP1, LAMA4, RPS6KA3, CD55, CDC42EP3, DROSHA, ENOX1, MIDEAS, GAA, PLPP6, INSM1, TKT, UBALD1, NHS, AHCTF1, PALS2, GIGYF1, RUNX1, MAPK13, POU2F1, PIK3R4, BACE1, TSC1, DIAPH1,
MYC, ERN1, SORCS2, KIF7, ARHGAP18, TPD52L1, SLC7A1, SLC16A1, ATG2B, PLEKHM3, ZNF496, OGFOD1, FAM117B, MYRF, B4GALNT3, NOM1, SH2B3, FMNL2, RHOBTB1, PPARGC1B, TMT1A, SNX5, MAP3K21, ZC3H8, METTL17,
RDH13, SEMA6B, TRAP1, ALDH5A1, SRGAP2, F3, SLC44A5, MAP3K5, EIF3C, EGR1, EFNA5, CAMK1D, MYO1D, CDH15, BDH1, ASPNAT, DDB1, WRNIP1, CCDC136, AFAP1, FRRS1, TSKU, RUNX3, PCDH7, SPATA13,
SNRNP70, SMARCC1, C3orf80, ZNF574, NFATC3, CDK6, IGFBP1, ULBP2, TEAD1, MAP3K1, PHLDB2, ERVMER34-1, DDHD1, DNMT1, TOP1, MTUS1, MTDH, UXT, YLPM1, FN1, TSC22D2, SNX27, ADAMTS14, HOXA10, COBLL1,
WWC3, ABI2, PTGIS, RIN1, EIF2AK4, NEK9, TLN2, FABP5, DIP2A, MOK, BCL3, SOS1, C2CD2L, ANXA1, EREG, NSMF, PPAN-P2RY11, SLC2A3, INSR, SLC18B1, PODXL2, DUSP6, LOC102724560, NOP53, NCOA6,
OGFR, NUDT21, ACOX2, RBM33, RPGR, CLN8, MEF2D, ST3GAL6, DPYSL3, LARP1, RHBDF2, UGT1A6, ARHGAP23, AKT3, SIPA1L1, IFI44, RASSF2, RPL9, LAMB1, IL17D, TNKS, PTPRM, PIK3R2, EPHB6, GNL3,
RAD54L2, FRMD4B, DTD2, SELENON, ATRN, PTPRF, HIVEP3, PSME4, MRPS2, SH3BP5, HELZ2, QDPR, ZEB2, ATP2B4, OAF, COQ8A, LAMC1, HIPK2, BEND5, SOCS4, PDP2, E2F7, POM121C, CDKN2A, DAAM1,
MECOM, DTD1, PCDH10, ZHX3, NOL8, OXNAD1, EEF1A2, ZNG1A, KIF13B, KLF9, LOX, RAP1GAP2, TINAGL1, SGK1, RBM47, MTCL2, PACRGL, OSBPL6, SPRED1, NES, ZC3H4, LAPTM5, SIN3B, SIM2, KLHL23,
RRBP1, TNFSF4, DHX40, CLPTM1, DOK4, ZNF671, EHD2, MEIS1, UBE2L6, TET3, DCAF4, SLC30A7, SLC6A8, RAB27A, PLXNA1, FBXO16, PLEKHA2, ZNF296, PDK4, ZC3H18, PRDX2, PIGM, LAIR2, RIPOR1, GLG1,
PRTG, ALDH1B1, LMTK2, TTLL10, DDN, TNPO2, QSOX2, MFSD6, IPPK, PSTPIP2, SLC12A8, TIMP1, NUP93, TMEM98, LCLAT1, ANAPC1, TNS2, ZBTB43, PER2, CCDC3, OSMR, IL17RA, ZNF883, C6orf141, KCNH2,
FBXO32, JAG1, FAM171A1, SLIT2, GATAD2A, KIAA1549L, RDH10, SPTBN2, EIF4G1, RGS1, KLHL11, MINDY4, AFG3L2, SMARCA4, NOVA1, RBM15, GPNMB, MAGEB17, TXLNG, TTC5, ZNF792, NSD3, FKBP10, CPVL, SLC9A7,
SPTBN1, PUS7, DFFB, SUPT6H, CALB2, IGF1R, ENG, AK8, ATF7IP, CAMSAP1, KDELR2, CRNKL1, CACNA2D1, SLC44A1, RRP12, NUP160, ZCCHC24, ITGB8, GMEB2, HCFC1, ETF1, DMTN, CIC, USP20, MCC,
ELL, ZKSCAN7, PABPC1, DBX2, CLCC1, TLR6, SCN5A, SETD1A, PDGFRA, ABCA10, TBC1D4, FAM120A, DISC1, XPO7, LIAS, GTPBP3, PLAA, THBS1, MTARC2, CTSL, ZNF175, RORA, LRFN1, CDK14, PTPN1,
CD74, TMEM131L, CISH, XAB2, HNRNPUL2, GSK3B, TMEM168, MED12, PRR12, BRD3, LRTM2, GFI1, TNFRSF11B, GCNT1, LRRC61, NAAA, TMEM156, INPP5E, NAGPA, NCS1, TACC1, NCR3LG1, ANKH, ARAP3, FAM81A,
GPR15, ICOSLG, EPCAM, IL1RAP, CFAP263, KLHL18, CHD4, GFOD1, ZNF827, GXYLT2, RBL2, FKBP7, SF3A1, TET1, GATAD2B, COL3A1, F2R, PELP1, CIPC, FHOD1, HSPA5, TRABD2A, RFX2, SERPINB9, TRAK1,
NDUFAF5, CSRNP1, MACROH2A2, COL4A5, FOS, SPRY1, ARHGEF40, L3MBTL3, ZNF133, MED15, MGAT5, ANKRD1, ARHGAP39, CIITA, CSNK2A2, BST2, LTBP1, NTS, TCOF1, DENND4B, NOP9, PPP3CA, EPB41L1, SLC20A1, PLCB1,
APP, KCTD12, SARDH, NRP2, ZNF362, UTP4, SCD5, DGKG, TMED8, CTSC, TELO2, ZNF445, THBD, SOX7, INAFM2, ZNF516, PALD1, AREG, KIF21B, CD33, MANEAL, AFF1, PNPLA4, NANP, TNFSF18,
TMEM33, MYLK4, DBH, GABRA2, MPZL1, KLHDC8A, UPF1, MTBP, ST3GAL1, KRT7, RAB27B, PRPF8, LPAR3, FGFBP3, SEMA3G, BRSK2, SMG6, MLLT1, ADAMTS12, LGALS3BP, ANKRD27, MPV17L, REPS2, DLL1, COL6A1,
MYH9, JPH1, GRB10, ATN1, MARK4, PRMT2IP, KIAA1671, DOCK11, RNF157, PLCG1, SLC16A6, GRAMD1B, TICRR, AARSD1, CFAP69, EVC, GOLM1, MBTPS2, COL12A1, BCAT2, FRMD4A, CCNK, UBR3, USP53, ACVR2B,
KDM5C, ERI1, PHAF1, MID1IP1, DEFB1, SUCNR1, RIN2, HLA-DMA, SLC2A10, HEATR1, RBPJ, BCAM, SETD6, STRA6, CHRM3, CNKSR3, KCNG1, P2RX6, ADD3, P2RX5, ERCC3, RHAG, GPSM1, ABCC5, LRIG1,
HRCT1, TFPI, LSP1, NAMPT, NDP, ARHGEF10L, SYTL4, TAF4, SNX30, ITGA2, PMPCA, NTF3, BCL9L, PM20D1, MICAL3, UBE2O, PRKCE, RFWD3, CDCP1, RBM20, COL14A1, LUM, GSE1, RPRD1B, SF3B3,
BICRA, PBX1, OTUD7B, POLR3F, PCDHA4, ACTBL2, DHX8, CASK, BCL2L2, PTPN23, TTI1, SPOCD1, VWA8, PCED1B, SLC7A2, ATP1A3, TGFBR2, PPRC1, CELSR3, MMAB, EVA1C, SLC9A3, GUF1, CNNM1, G0S2,
FZD9, CC2D1A, JMY, MAPKAPK3, SHISAL1, HAUS6, GASK1B, RIC1, RGS2, CEP250, NCOR2, SLC7A6, FOXK1, EP300, NFXL1, TIAM1, PRMT6, VPS4A, AMPD2, ELFN2, LARS2, ETV4, MYBBP1A, PDCD11, NR2F2,
USP48, CLTC, CDC25A, EFNB1, TIMP3, DOCK6, SMOX, MAML1, SPANXA2, ANK3, GSR, GPD2, PDLIM4, GAPVD1, ZNF714, MYO9B, DNM1, EXTL2, RCN3, TERF2, ZMIZ2, FBXO25, INPP4B, NOTCH1, CNOT12,
KLHL3, OXSR1, BMP1, EGR3, BAG5, LTBP3, MFSD2A, TASOR2, OXSM, URB1, SYT12, APBB1, SLC2A1, ADAM11, SH3RF1, RUNX2, POLR1B, SORL1, KIAA1549, N4BP1, ARHGAP6, ABCA2, BATF, DIRAS3, SKI,
ATP1A4, PES1, CEP170B, WDR3, NUP214, CHD3, KIF9, CRACR2A, AMER1, MORC2, HNMT, CFI, PCM1, SHQ1, TSC22D1, AGPAT3, COL27A1, SLC9A8, SEMA3B, PRTFDC1, STC1, MOAP1, MTA1, SLC12A2, BICD2,
WNK2, PAEP, COL6A3, RXRA, GATAD1, TMC6, BRD1, UBP1, FYCO1, TNRC18, WLS, USP36, OSBPL3, WWC1, DIDO1, RGS5, WDR82, TOP1MT, LRP8, TAF4B, SLC39A8, EHMT2, XPO6, ANKRD11, USP9X,
TBL1X, ZNF589, ANKRD17, DARS2, RAC2, PRKD2, DSG2, C4A, AGO2, TAC4, COL16A1, GLB1L2, DCP1A, MBD6, MAP4K4, ADGRE2, PCNX2, ARHGEF1, FLNA, CNTN6, TTC39C, CELSR2, CPOX, SUPV3L1, MXI1,
SFXN3, WIZ, ERCC2, DHX15, PRKD3, ZNF142, DIAPH2, TBKBP1, RCOR1, UNC13A, UNC13D, TNIK, PRSS21, EFNB2, ACOD1, YY1

Down-regulated or lower (1283):
SPAG5, MAP4K2, FBXO17, HOMER3, SPATA46, NPY4R2, ECHDC3, CSPG4, RPL39L, EFEMP1, SC5D, MMP2, HOXD4, SH3BGRL, ATP8B3, STAT5A, SOX21, KIF20B, CSGALNACT2, UBQLNL, ARL3, H2BC12, CDKL2, ELAC1, TM4SF1,
PSENEN, KAT5, TRIM5, TPM1, LZIC, CXCL1, TM7SF2, MAPDA, TAFAZZIN, ZNF486, WWC2, PIGX, TBC1D8, STAT3, TRAM2, PNPLA8, PEX2, CRABP2, TWIST2, RASSF4, MMAB, TIGD6, GNE, MYL12A, PLCXD1,
INTS6L, FRS2, SCYL2, CAV2, C2orf76, DLL3, GALNT11, PPM1E, PEX10, PTPN3, CLVS2, THSD4, ARHGEF35, CCDC24, HMGA2, HOXB5, ODF2L, TNF, HHIPL2, AMACR, PPP2R2C, FZR1, H2AC6, SLC36A4, MX2,
NDUFA1, YAP1, SNF8, CEP43, NR2C1, ECH1, AHNAK2, ARL4C, POLH, NDUFB4, EIF4G2, MTHFR, S100A10, PDE6D, CDKN2C, FGFR1OP2, HIF1AN, CDC42, SYT9, CALCOCO2, KCNMA1, H4C15, SLC38A2, MFGE8, ORMDL2,
NKAIN2, GLYAT, ZBTB22, FAM171B, PEAK1, RHOF, SSX2IP, ZNF571, CHUK, SLC37A3, HINFP, MCTP1, ANK1, PSMD13, TRIM6-TRIM34, TMEM26, RNF180, CREB3L4, ZNF532, RNF128, STAC, HOXB8, MRPL41, ZNF354A, PSTK,
ZCCHC8, LDHB, NEMP1, CDK19, ZNF347, TMEM50B, MCUR1, WASHC3, ZDHHC23, APLP2, TPRG1L, SAA2, COQ10B, ZNF268, NANOS1, FAM174B, KCTD18, ADA, NOL4, EFCAB8, ENO3, SAMD14, B3GNT7, ZNF140, ZNF449,
ECEL1, ASB9, DRD2, CUL7, ZMYM2, PATJ, NXPE3, HMX3, SOCS2, ZNF546, DDIT3, KIF1A, TMPRSS2, MICAL1, COL5A1, SPOCK2, KRR1, SLC16A14, ZNF677, MRPS10, MAPK8IP2, CPT1A, RIPK1, TNS3, TSPAN5,
SERPINB6, COL11A1, STX3, SIRT2, AP1S3, CD164, ITGB1, HOXC11, EIF3K, GARIN2, VEGFC, BCL7A, UBE2Z, KIF13A, GNPTAB, LAMC3, SEMA4B, UBE2Q2, LIMS2, PON3, PTPRH, TBC1D2B, GALNT15, WASHC2C, IL17RB,
TAX1BP1, GALNT1, ATP5MG, PHF10, RHPN2, ZNF525, SLC26A2, PPFIBP2, CACHD1, SYCP2, SNX3, RPS20, ESRP2, SNX14, CIB1, C17orf75, ZNF518B, ZNF18, SELENOM, DYNLT2B, CSRNP2, SLC47A1, FMN2, REXO2, R3HCC1L,
ESRP1, GNA15, ZBTB10, LIPH, PIK3R3, MFAP3L, LYNX1, SYTL2, DKK3, MYO5C, CYBC1, KCNK3, SAMD4B, EID2B, TUBA1A, ADGRG6, CRACDL, TFAP2A, GNB1, JAK1, CPQ, GAS6, SHISA4, CITED2, PHF1,
CTSH, CPEB1, INA, ZSCAN23, SENP8, PTPRS, SLC25A18, RASSF7, DECR1, LTB, CDH2, COL9A3, TSEN34, RNF103, VBP1, PITPNC1, RAB31, ARHGAP24, UACA, IMPA1, C19orf33, LAGE3, SS18, KCMF1, POLD4,
SMAD4, PADI2, DUSP15, GNB4, BIRC2, PPCS, ARFGAP3, DEPP1, SUN3, WNT7B, CAPZB, SEMA3D, ITGB4, TMEM47, OCLN, ACBD5, SEPTIN5, SRSF10, SLITRK5, AK6, RNF14, FGF11, UBTD2, CACNB3, TNFRSF11A,
HIKESHI, ZNF626, KIF4A, AGTPBP1, DNAH5, EOMES, EEIG1, DYRK1B, RWDD2A, TRIP12, MFAP2, CSRP1, MAGED4, LRRC57, DNASE1L1, HCFC1R1, FADS2, FAM135A, ELFN1, MYOF, GPR137, PPP1R1B, GDF5, SYNE2, CAPN11,
ARHGAP29, EML1, TEX30, TMEM9B, HOXB6, DHX32, CYS1, RAMAC, L1CAM, TMPRSS4, BBIP1, CAV1, MYO18A, SPA17, PTPN6, DENND2D, SCO2, NCOA2, SORBS1, TP53I13, SPIDR, PRDX5, EPB41L2, LCA5, CA4,
NUP98, ABLIM1, RAB39A, BAD, ITPR2, CAPN5, SDK1, RADX, PRR13, PAF1, PPFIA1, CNPY3, SMAD3, SLC30A4, TRO, FCGBP, PPIC, WTIP, MCUB, SWAP70, CHST3, ZFAND6, SMIM14, CUEDC1, EDARADD,
TRAM1L1, ZNF606, IRAK4, RIPOR3, ANXA7, PXDC1, EVA1B, ZNF600, RHCG, TMEM126B, COMMD3, MAP3K7, ARHGEF19, ADIRF, SOAT2, ABCG2, NELFE, CCDC89, EXOC1, ALS2, ALPG, USP43, RPL17-C18orf32, ATL3, SLC26A11,
NEBL, SNX1, CPNE2, HYLS1, SGK3, GRIP2, SNX9, BCL10, KLHL14, MAP3K14, RASGEF1A, TMLHE, GTF2H5, HOXC6, ZNF793, ANKLE2, RNF181, RAP2A, NAGS, FAAP100, MSRB3, ZNF875, EFR3B, CNKSR3, ROBO1,
CLIP1, PCDH20, LIPT2, CCDC50, DTNBP1, CORO2A, CCL2, ASAP2, VWA1, CKB, IFIT2, TTC14, MTFR1L, NNT, CD82, SPSB1, ZNF329, ZNF555, PARD6B, TP53I11, FAM43A, MYO6, MATCAP2, ZNF418, LGALS1,
TP53BP1, SPRING1, TMEM135, SOX4, SH3RF2, NMNAT1, CNRIP1, NAP1L4, SHH, FAM120B, SLC4A8, DENND3, MARVELD2, SEPTIN7, CHMP2A, ZNF331, ZDHHC17, MICAL2, NGRN, SLC25A30, PGM2L1, MYO1E, ZNF558, PLEKHA1, PLK2,
BCL2L10, CYB5R2, RTKN2, PCTP, RBM24, RIGI, SERINC5, CCDC126, RIPPLY2, CFAP184, EPS8L2, SIPA1L2, MRPL20, LMCD1, SLC66A3, SLC24A1, SKIDA1, ERV3-1, IRF7, SLC17A5, C6orf89, ZNF318, C1QTNF12, CCM2L, SDC2,
VPS8, MEF2C, EEF1AKMT2, KCNK15, SERAC1, CBLN2, EML6, SERF1B, NIPSNAP3A, FBLN1, SAXO6, IDH2, RIPK4, TIAM2, CACNA1B, ZFP36, TRIM47, COL6A2, SERF2, VCF1, HES2, ZNF585B, ZNF417, MVP, ANKRD49,
DPY19L1, FYTTD1, CD63, IDI1, ELMOD3, ABCC4, GREB1L, ZP3, ZBTB5, FLVCR2, STN1, ACOT12, STBD1, CLMN, ARRB1, GSTM3, NALCN, ZNF568, COX20, CCDC107, FAAP20, OVOL2, PDE7A, NEURL3, ZNF117,
AKT2, ASRGL1, SMARCA1, BMPR1A, DENND5B, ICA1L, TRIP4, KIF3C, FAM50A, SANBR, SESN1, VSIG10, SPOCK3, CD47, JAM3, OARD1, ZSCAN30, KCNK6, MDK, PRAME, MAGEH1, PANX1, HDAC9, NLRP2B, ATG101,
SLC2A12, SDC1, MVD, UPK1B, FSTL1, LAPTM4A, DUSP22, EFHC1, INHBB, CEP55, S100A3, ANKS1B, COMMD2, SLFN11, MTM1, STOX1, MIF4GD, DOP1B, TOM1L2, PIN4, TMEM254, NUPR1, FARP1, B4GALT4, MOSPD1,
CRIP2, SLFN12, EIF5A2, FAM149B1, NEU4, FRMD6, BIRC3, PCBP4, RNF19A, OGFRL1, MID2, STX7, TIMM50, ATG10, RAB11A, OPRD1, RAB5B, SQOR, MTMR11, TNNT1, CADPS2, LPGAT1, CACNA1H, FANK1, ZNF780B,
DLGAP1, H3C7, ZNF365, SIRT5, ARNT2, KIT, STK17B, GGPS1, NUAK1, ANAPC16, ZNF32, TMBIM4, ZNF682, TIA1, ETS2, SMUG1, SPG11, KIFC1, SCML2, PPP2R2B, ZNF33B, SHISA2, NT5E, DRC8, MPC2,
CHRNA4, MAP3K8, GCA, H2BC4, ARHGAP32, NKX6-1, TP53TG3F, ITPRIPL1, TCF19, FAABTP, BORCS8, NT5DC1, HERC4, SPATS2, MTRFR, CYP1B1, KRT18, LXN, PMM1, DRAP1, MPHOSPH9, PCYT2, ID1, ZBED5, SIGIRR,
CIMAP3, TUFT1, NMRK1, CYP26C1, RAP1B, SUSD5, SLC35E2B, COL5A2, TMEM14A, UBC, ITGAV, STK38, LAYN, MANEA, PLAGL1, TMEM14B, IL13RA1, RACGAP1, DIO3, BARX1, ZFP82, C10orf88, PSMD10, SMIM10L2B, HJURP,
FRMD3, ZBTB42, PRDM16, HOXC12, SNAPC5, TSPYL5, HOXB4, PKIG, ZNF569, FAAP24, RHOU, UBXN2B, ASCC1, SESTD1, HSBP1L1, NFKBIE, FAM24B, AFAP1L2, SNX7, RRAGB, HFE, S100A6, MYL9, UGDH, NBPF1,
SEPTIN10, ADAMTS15, OR2A42, IFT27, SWI5, TRPT1, CENPW, ZNF43, ADRA1B, SIRAL1, CRACR2B, CCDC92, MYBL1, CCDC90B, ARHGAP4, CHEK2, UBL3, TP53I3, PPP1R14A, SPINT2, ETS1, CALCOCO1, RIOK3, MYL6, BEND6,
C12orf75, CES1, BTN2A1, VIT, PPL, RAB26, SPAG1, FHL2, ACTL6A, ZNF75A, PDGFB, DDX43, SP6, GJB2, KATNAL1, CSF1, AADAT, MICOS10-NBL1, AAMDC, CPM, GATA5, MBD4, GRK5, FGD4, SH3D19,
ARL6IP6, ABCA5, UCP2, HOXC13, KLHL27, ARMC1, CCN5, CHDH, WBP1, UBE2W, FBXO6, CDPF1, RCBTB2, SLC25A43, JUP, RPS16, ONECUT3, TPST1, TCEA3, USP28, BTNL9, COQ5, PCYT1A, FOXE1, HOXC9,
TTC9B, ATP2A3, ZNF84, FBXO27, NEGR1, TMEM150C, ARPC3, ORAI3, UFC1, CAPN12, FAM241B, CFH, OPN3, TBCB, ZNF239, STX2, RAB6B, YWHAQ, CAMK2G, PBLD, MYO5A, PHTF2, WBP1L, PLEKHH2, MEA1,
AKIP1, PSMC4, CFAP418, TMEM219, PFDN5, ATP6V0E1, MECP2, PDE10A, CD70, RRM2B, FMNL3, COMMD8, VPS29, LSAMP, PRKD2, RASSF3, RPS6KA2, CDKN2AIP, PERP, DDX59, PIK3CB, CARHSP1, ARHGAP27, TRNAU1AP, ZNF90,
LEPROT, ZNF260, F11R, SPDL1, GNB5, BLOC1S5, SDHAF4, MYPN, ID4, TDRD7, TBK1, USP12, CALM2, SH3BGRL2, RAB32, ZNF570, FKBP1B, GNG5, NAP1L5, PRKACB, TMEM117, OSBPL10, YPEL5, SLC16A5, BAIAP2L1,
FRRS1L, GTF3A, NID1, PCDHA11, ANLN, OASL, NTAN1, GYG1, CEBPG, VAMP7, KRT15, MUSK, LNX1, ZNF879, VAMP3, RAB4B, RALB, CDC16, RNF150, POPDC3, CD68, BAZ2B, ATP1B1, LAMTOR4, PLS3,
SLC35A5, HAPLN3, ELOVL2, PLAC8, PRSS23, ARL6IP1, H2BC5, FGD6, BTBD10, WNT9A, PXDN, CD24, RGS20, NUDT19, KIF23, EBF3, FHIP2A, HMOX1, TESMIN, GDI1, ENPP4, KLHL2, CTNNBIP1, ANKDD1A, H1-2,
ZNF829, TSPAN13, BASP1, HECW2, EDN1, FRMD5, PF4V1, NXT2, PDCD6, VRK2, POMGNT1, METAP2, SNX24, C8orf88, FAM13B, DRC10, LYST, TM4SF18, ATXN1, PTPN13, BMP6, DSC3, F8A1, SH3GLB1, SENP5,
DTD1, DDAH2, SFXN5, ANXA2, ABHD15, PRKAG1, FIGN, CCNDBP1, KCNA2, ELOVL5, ZNF76, AP4M1, SEMA3C, NTN1, TCEA1, AFDN, PBX3, LLGL2, SLIT3, ACTN4, PCDHA12, BLTP3B, RGL2, B3GNT5, SPECC1,
ZNF527, KCNJ2, TMEM278, ASAP1, HMX2, TSPAN18, WDR11, CA8, CCNL1, CTBS, PDZD11, RNF141, IRAK2, LHPP, TRPC1, PRKAG2, PHYH, REEP3, MLF1, MED13L, COL22A1, MAP3K10, C1orf226, CCNJL, CD99L2,
NGEF, PCDH18, ALDH4A1, PHACTR2, PGF, THNSL2, TDRP, MYL12B, PPP2R5A, CCL28, TTLL7, GCNT2, KPNA5, LRRC28, CIB2, SNX13, ZNF383, PLA2R1, NAP1L3, CUX2, GRM4, SLFN13, RASL11A, ARID5B, CYP27C1,
TMEM14C, STOX2, RNF5, RNF182, BEGAIN, XKR7, SGPL1, SLC38A1, AP3S1, HLA-E, PAFAH1B1, HOXD3, ILK, VEZT, MORF4L1, ACAD9, SDCBP, SHTN1, KCTD7, RNF103-CHMP3, RRAS, HOXD9, SLC25A35, RBP7, EID2,
OPTN, TEN1, GPX4, COL9A2, RHOD, RAPSN, CYB5R4, TARBP2, GLYR1, ANXA4, SFTPA2, EZR, GTF2IRD2B, ZNF582, NBPF3, SYNM, NRIP3, ZNF605, TBX1, COX17, BCAP29, PDE5A, ID3, RIMKLA, REV3L,
EPB41L4B, DBNDD2, ISYNA1, NFYA, GSTT1, ITSN2, NIPA1, NECAP2, SLC16A2, NAV2, CCDC167, C4orf33, ABR, EEPD1, ADPRH, UTRN, UPP1, FUCA1, ALG6, B4GALNT1, KRABD5, CPEB4, DZIP3, CSRP2, SGCE,
PGM3, COPS5, TCEAL1, RNF38, PNLDC1, WT1, PNMA2, MYEOV, SUPT5H, PECR, TRIM69, MALL, PLAU, KIAA0319L, ZNF253, GBP4, DTNB, OIP5, FUNDC1, CD59, VAMP8, HOXB13, CDK2AP1, USPL1, CDC42SE2,
MAPK8, CDH15, MYEF2, MDGA1, CHMP5, TRIM21, CEP57L1, ELOC, ADM, NKD2, LRRC43, TMEM18, TTC12, TDG, MED29, CLTA, AKAP12, KRT19, WSB2, ZBTB24, SETD9, MCTS1, DBI, QTGAL, USP51,
OSTM1, FBXO44, FLOT1, CHFR, TUBE1, CEP70, SLC9D1, WTAP, NEDD4, TUBB3, STX12, CLCN5, SERPINE1, MAD2L1BP, KAT2B, CTSO, KRT8, WSB1, EPB41L5, NTN4, WDR45B, FAM111A, GABBR2, IAH1, TSPAN15,
BLOC1S2, CYSTM1, HOXD8, GSN, ANKRD33B, DECR2, SAMD11, STMN1, H2AZ2, SH3YL1, SLC2A8, MEDAG, SLC29A1, TMEM41B, ZNF195, BLOC1S1, CCN2, RNF146, DCBLD1, YIPF6, PSMB1, ZFP30, GPRC5A, HOXD1, CTSV,
BCL11B, HMGCR, SLC38A4, CROT, TYMS, LEF1, BLOC1S6, ZFP2, SLC12A7, TGIF1, PLCE1, XKR9, KLF7, PYCARD, PDRG1, PRKAB1, SPPL2A, DKK1, PLEKHG2, ELF3, PIAS1, RHOC, CDV3, GRK3, RET,
BCL2L1, FBXO2, CNDP2, SERINC1, NXPH2, GDE1, SUDS3, RWDD1, ARHGEF6, MAPK11, PON2, NCOA4, MARCHF8, KLF6, MED18, ITM2B, CD9, RBM3, ATP5MK, TIMM8B, AGR2, CCSER2, OAZ2, PTPRJ, CABYR,
STAM2, CLK4, ZNF217, CEP15, ADORA2A, ERMARD, ACOT13, FBL, MBOAT1, HMGB3, LRFN5, HOXC10, PPCDC, F8, SLC25A29, BICDL1, PCDHB6, ZNF669, QPRT, SMPD2, AKR1B10, TBC1D30, LGALS8, PKDCC, ZNF322,
CENPI, TBC1D32, ZNF780A, UGCG, TFPI2, FBXW11, NAGK, ZNF75D
